Vinblastine (sulfate)_NCI-H661
Homo sapiens, Harmonizome dataset Tahoe Therapeutics Tahoe 100M Perturbation Atlas

Vinblastine (sulfate) perturbation in NCI-H661 cell line (Tahoe Therapeutics)

Set type: drug perturbation
Association: gene-drug perturbation associations by differential expression of gene following drug perturbation
Measurement: gene expression by RNA-seq

Increased expression (100):
- HDAC9 (histone deacetylase 9)
- TSC22D2 (TSC22 domain family member 2)
- TRIO (trio Rho guanine nucleotide exchange factor)
- ANKRD33B (ankyrin repeat domain 33B)
- FNDC3B (fibronectin type III domain containing 3B)
- DST (dystonin)
- KMT2E (lysine methyltransferase 2E (inactive))
- CHD1 (chromodomain helicase DNA binding protein 1)
- JMJD1C (jumonji domain containing 1C)
- SEMA3C (semaphorin 3C)
- FBXO11 (F-box protein 11)
- ZSWIM6 (zinc finger SWIM-type containing 6)
- BACH2 (BACH transcriptional regulator 2)
- MKLN1 (muskelin 1)
- SAMD4A (sterile alpha motif domain containing 4A)
- GLS2 (glutaminase 2)
- ZNF292 (zinc finger protein 292)
- PPP4R1 (protein phosphatase 4 regulatory subunit 1)
- CDH19 (cadherin 19)
- SMURF2 (SMAD specific E3 ubiquitin protein ligase 2)
- ZFAND3 (zinc finger AN1-type containing 3)
- TRPS1 (transcriptional repressor GATA binding 1)
- PUM2 (pumilio RNA binding family member 2)
- ELF2 (E74 like ETS transcription factor 2)
- ANK2 (ankyrin 2)
- TENM3 (teneurin transmembrane protein 3)
- EEF1A1 (eukaryotic translation elongation factor 1 alpha 1)
- DYRK1A (dual specificity tyrosine phosphorylation regulated kinase 1A)
- TJP1 (tight junction protein 1)
- HIVEP2 (HIVEP zinc finger 2)
- TEAD1 (TEA domain transcription factor 1)
- SREBF2 (sterol regulatory element binding transcription factor 2)
- YAP1 (Yes1 associated transcriptional regulator)
- KLF7 (KLF transcription factor 7)
- NFAT5 (nuclear factor of activated T cells 5)
- CHD7 (chromodomain helicase DNA binding protein 7)
- MATR3 (matrin 3)
- RBM39 (RNA binding motif protein 39)
- FN1 (fibronectin 1)
- RYBP (RING1 and YY1 binding protein)
- XPO1 (exportin 1)
- CUL3 (cullin 3)
- RAPGEF2 (Rap guanine nucleotide exchange factor 2)
- WWC2 (WW and C2 domain containing 2)
- VGLL4 (vestigial like family member 4)
- USP53 (ubiquitin specific peptidase 53)
- CNOT1 (CCR4-NOT transcription complex subunit 1)
- OGA (O-GlcNAcase)
- SFPQ (splicing factor proline and glutamine rich)
- MEMO1 (mediator of cell motility 1)
- APP (amyloid beta precursor protein)
- HYCC1 (hyccin PI4KA lipid kinase complex subunit 1)
- SERTAD2 (SERTA domain containing 2)
- ZEB2 (zinc finger E-box binding homeobox 2)
- TRAK1 (trafficking kinesin protein 1)
- BLTP1 (bridge-like lipid transfer protein family member 1)
- RRAS2 (RAS related 2)
- NCKAP1 (NCK associated protein 1)
- CDC73 (cell division cycle 73)
- FIGN (fidgetin, microtubule severing factor)
- AKAP13 (A-kinase anchoring protein 13)
- PLPP1 (phospholipid phosphatase 1)
- ENAH (ENAH actin regulator)
- ABL2 (ABL proto-oncogene 2, non-receptor tyrosine kinase)
- SIPA1L1 (signal induced proliferation associated 1 like 1)
- RERE (arginine-glutamic acid dipeptide repeats)
- OSBPL8 (oxysterol binding protein like 8)
- FXR1 (FMR1 autosomal homolog 1)
- MB21D2 (Mab-21 domain containing 2)
- CALCR (calcitonin receptor)
- POLR2A (RNA polymerase II subunit A)
- TPD52 (tumor protein D52)
- EZH2 (enhancer of zeste 2 polycomb repressive complex 2 subunit)
- DENND4C (DENN domain containing 4C)
- HSP90AB1 (heat shock protein 90 alpha family class B member 1)
- VMP1 (vacuole membrane protein 1)
- EPB41L5 (erythrocyte membrane protein band 4.1 like 5)
- FRYL (FRY like transcription coactivator)
- RICTOR (RPTOR independent companion of MTOR complex 2)
- PTK2 (protein tyrosine kinase 2)
- GPCPD1 (glycerophosphocholine phosphodiesterase 1)
- BMPR2 (bone morphogenetic protein receptor type 2)
- NALF1 (NALCN channel auxiliary factor 1)
- MMAB (metabolism of cobalamin associated B)
- UBE3A (ubiquitin protein ligase E3A)
- CSRNP3 (cysteine and serine rich nuclear protein 3)
- ERRFI1 (ERBB receptor feedback inhibitor 1)
- INTS6 (integrator complex subunit 6)
- HSP90AA1 (heat shock protein 90 alpha family class A member 1)
- RBM33 (RNA binding motif protein 33)
- SETD2 (SET domain containing 2, histone lysine methyltransferase)
- GSK3B (glycogen synthase kinase 3 beta)
- HELZ (helicase with zinc finger)
- ACSL3 (acyl-CoA synthetase long chain family member 3)
- MTMR3 (myotubularin related protein 3)
- MAP4K3 (mitogen-activated protein kinase kinase kinase kinase 3)
- PLK2 (polo like kinase 2)
- MARCHF7 (membrane associated ring-CH-type finger 7)
- HUWE1 (HECT, UBA and WWE domain containing E3 ubiquitin protein ligase 1)
- ARID1B (AT-rich interaction domain 1B)

Decreased expression (100):
- VIM (vimentin)
- TMSB10 (thymosin beta 10)
- PTMA (prothymosin alpha)
- PCLO (piccolo presynaptic cytomatrix protein)
- RPS16 (ribosomal protein S16)
- RPS8 (ribosomal protein S8)
- COL11A1 (collagen type XI alpha 1 chain)
- NUCKS1 (nuclear casein kinase and cyclin dependent kinase substrate 1)
- TPT1 (tumor protein, translationally-controlled 1)
- COL1A2 (collagen type I alpha 2 chain)
- GAPDH (glyceraldehyde-3-phosphate dehydrogenase)
- RPS6 (ribosomal protein S6)
- CADM2 (cell adhesion molecule 2)
- ITGAV (integrin subunit alpha V)
- MDK (midkine)
- RPL35A (ribosomal protein L35a)
- ERBB4 (erb-b2 receptor tyrosine kinase 4)
- RPS12 (ribosomal protein S12)
- NR2F1 (nuclear receptor subfamily 2 group F member 1)
- RPLP1 (ribosomal protein lateral stalk subunit P1)
- GPC3 (glypican 3)
- RPL23 (ribosomal protein L23)
- B2M (beta-2-microglobulin)
- ANKRD12 (ankyrin repeat domain 12)
- GNAS (GNAS complex locus)
- HSP90B1 (heat shock protein 90 beta family member 1)
- PEG10 (paternally expressed 10)
- COL3A1 (collagen type III alpha 1 chain)
- PCDH9 (protocadherin 9)
- HCN1 (hyperpolarization activated cyclic nucleotide gated potassium channel 1)
- CTNNA2 (catenin alpha 2)
- RPS21 (ribosomal protein S21)
- KHDRBS1 (KH RNA binding domain containing, signal transduction associated 1)
- MARCKS (myristoylated alanine rich protein kinase C substrate)
- CNRIP1 (cannabinoid receptor interacting protein 1)
- RPL5 (ribosomal protein L5)
- ISG15 (ISG15 ubiquitin like modifier)
- RPL37A (ribosomal protein L37a)
- MYL12B (myosin light chain 12B)
- IMMP2L (inner mitochondrial membrane peptidase subunit 2)
- FTL (ferritin light chain)
- RPS19 (ribosomal protein S19)
- ENO1 (enolase 1)
- RPL37 (ribosomal protein L37)
- CALR (calreticulin)
- TMSB4X (thymosin beta 4 X-linked)
- RPS3 (ribosomal protein S3)
- ACTG1 (actin gamma 1)
- PSMA7 (proteasome 20S subunit alpha 7)
- RPL11 (ribosomal protein L11)
- EIF1 (eukaryotic translation initiation factor 1)
- KCTD16 (potassium channel tetramerization domain containing 16)
- NFKBIA (NFKB inhibitor alpha)
- ARL6IP1 (ARL6 interacting reticulophagy regulator 1)
- WSB1 (WD repeat and SOCS box containing 1)
- ATP5F1E (ATP synthase F1 subunit epsilon)
- RPS13 (ribosomal protein S13)
- RPLP0 (ribosomal protein lateral stalk subunit P0)
- RPL36A (ribosomal protein L36a)
- ATP5F1B (ATP synthase F1 subunit beta)
- ADGRL2 (adhesion G protein-coupled receptor L2)
- RPL9 (ribosomal protein L9)
- RPL31 (ribosomal protein L31)
- RPS27A (ribosomal protein S27a)
- MYL12A (myosin light chain 12A)
- RPL26 (ribosomal protein L26)
- RPL12 (ribosomal protein L12)
- HMCN1 (hemicentin 1)
- NACA (nascent polypeptide associated complex subunit alpha)
- PFN1 (profilin 1)
- SLC5A3 (solute carrier family 5 member 3)
- SNX6 (sorting nexin 6)
- SERF2 (small EDRK-rich factor 2)
- RPS29 (ribosomal protein S29)
- RPLP2 (ribosomal protein lateral stalk subunit P2)
- RPL36 (ribosomal protein L36)
- RPS24 (ribosomal protein S24)
- LRRC4C (leucine rich repeat containing 4C)
- CTNNA3 (catenin alpha 3)
- H1-0 (H1.0 linker histone)
- RPL34 (ribosomal protein L34)
- PRELID2 (PRELI domain containing 2)
- IRF2BP2 (interferon regulatory factor 2 binding protein 2)
- FBL (fibrillarin rRNA 2'-O-methyltransferase)
- S100A10 (S100 calcium binding protein A10)
- PRRC2C (proline rich coiled-coil 2C)
- BNIP3 (BCL2 interacting protein 3)
- RPS14 (ribosomal protein S14)
- SRRM2 (serine/arginine repetitive matrix 2)
- SOX2 (SRY-box transcription factor 2)
- RPS25 (ribosomal protein S25)
- IFIH1 (interferon induced with helicase C domain 1)
- ZFP36L1 (ZFP36 like 1 zinc finger CCCH-type)
- POTEF (POTE ankyrin domain family member F)
- ZC3HAV1 (zinc finger CCCH-type containing, antiviral 1)
- CAVIN1 (caveolae associated protein 1)
- YWHAB (tyrosine 3-monooxygenase/tryptophan 5-monooxygenase activation protein beta)
- SAMD4B (sterile alpha motif domain containing 4B)
- SLIT2 (slit guidance ligand 2)
- RPL7 (ribosomal protein L7)
